Organism: Homo sapiens
Source: Harmonizome dataset Sci-Plex Drug Perturbation Signatures
Set type: drug perturbation
Association: gene-drug perturbation associations by differential expression of gene following drug perturbation
Measurement: gene expression by RNA-seq

Increased expression (500):
PRKCA SLC25A37 GABRG3 ST6GAL1 ZNF609 ANKRD17 ARID4B MED15 ZMYND8 TET3 PI4KA ZCCHC7 RAI14 CLASP2 CFAP161 NSMCE2 WAC HBG2 DNAJC6 KLHL22 UBAP2 SRSF4 ANK3 UBE2H TANGO2
RNF138 UBE2L3 HIVEP1 UBR5 RUNX1 TBL1X TFRC LTBP1 LPIN1 RNF24 RTN3 EPB41 GMPR PTK2 HNRNPC ST3GAL2 TNIK DHRS3 CD44 TMOD1 DENND4A SCAF8 COA1 SACK1A SFTPA2
E2F3 ABHD5 SNX9 PPP2R5C DARS1 NEDD4 PICALM SIPA1L1 UGGT2 HP1BP3 RBM15 P4HA1 BAZ1A MLLT10 ZBTB35 ACVR1 MTHFD1L ATP11C CDK5RAP2 SIMC1 LIMD1 UBE3C PPM1E ARID1B FAM222B
SCAI RNF111 NGLY1 PRPF38B INTS6 CD46 YARS1 ARIH1 NCAPD3 USP48 SPG11 LRRC4B UBAC1 URI1 PPP6R3 UFD1 RCOR1 TNFRSF1B CR1L DDX17 ADARB1 RANBP2 FBXL13 RELN COP1
TUT4 FANCI WDR26 SPTBN1 WDR37 GMPS CAPZB EXOC6 SLC6A6 SEL1L3 PTGES3 RAPGEF2 CUL1 MYO9B CBFA2T2 COPB1 DEPDC5 RHEB SLA2 GCN1 RAB22A RPS6KC1 PSMD5 HMGXB4 EPS15
SLC25A21 FAM13B H2BC15 WDPCP PLCB1 ATG5 SLC3A2 CTNNA1 SUMF2 NFAT5 NFX1 XRCC2 VIM NOSTRIN ELF2 HUWE1 MAP2K1 PRR14L TCF20 AMBRA1 INTS10 TMEM245 NUMA1 CMC2 UQCRH
SRPK1 RAB27A FANCA SNX29 HBG1 DOCK11 MBNL2 LRCH3 EPC2 TRPS1 VMP1 NCOA6 ATP6V0A2 PPP1CB REV1 CTBP2 ELOF1 HIBADH ACTR3 PFKFB3 ABCA3 CLPX AATF SRPK2 H2AC6
LCOR UBTF EZH2 ADAMTS6 CBR4 ZNFX1 COX15 NDUFAF6 SPATS2 MARK2 FOXN2 NUP214 XRN1 BRWD1 TOP2B SUMF1 RAB2A SFXN1 FAM178B MTHFD1 RPL37 CYP20A1 ZYG11B HIP1 LIN9
FLNC KATNA1 ADIPOR2 ZNF652 USP20 FBXO11 SENP6 FAM117A PPP4R3A RAB6A MORC3 ZNF367 ZBTB38 H4C8 MSH3 MECP2 CENPK IGF2BP3 DYRK1A SLC25A15 UBE2G1 TUBD1 CSPP1 IFT172 CAPN7
ABHD3 UNC13D TFR2 CMC1 CABIN1 FAXDC2 TALDO1 MCM6 GALM EXOC4 BRCA1 THOC1 PCBP2 FLVCR1 PAAF1 ZC3HAV1 TRIM24 IQGAP1 GOLGA2 CSNK1G3 GTSF1 SYNCRIP KNL1 KIF3B SFMBT2
COMT ARK2N TAC4 FOSL1 VIRMA NOP58 ATXN10 SKA2 SPTB PDPR SLC25A33 FNBP4 CNOT4 SSR2 CARM1 XPO5 PPA1 PAN3 SREBF2 TACC3 ACIN1 EIF3K FOXK1 DST RETREG3
SNX14 CS RPS3A NFIA DNAJC8 FOXK2 UBE2J2 C9orf78 GINM1 RBPJ CUL5 KYAT1 NSUN6 CD63 STRBP MTOR CEP192 CLASP1 RAB3GAP2 NSD3 ECI1 POGLUT3 XPO4 SAMD4A KDM6A
GYPE RIOK3 CASP3 RAB3GAP1 SMARCC1 NUP188 RNPS1 CSNK1A1 SLCO2B1 ZNF318 DCAF7 RERE KIAA1191 ZNF106 ZNF282 RMDN3 NR2C2 CRTC3 TIAM2 GATAD1 PARN MMS22L KPNA6 ZNF445 REPS1
PTH2R COX5B NDUFA5 SIK2 USP49 CNTNAP2 PTPRB PARD3B SEC31A SPRED2 LIMK1 SSR3 ABCC1 CLYBL RNASE3 ENKUR PPCDC TTBK2 HPS4 BUB3 ARFGAP3 HNRNPA2B1 ACBD6 CCSER2 ACTR3B
PDXK RBM4 PCBD2 SAMSN1 KMT2E RPS19 FRMD4A TIMM17A DGKH PTPRS ERCC8 DGKZ MAP2K5 NOSIP RBM39 SERINC5 MGAT5 NUDT4 CCDC82 MGME1 DEK FLOT2 ZNF655 SYNJ1 KDM3B
PACS1 ECE1 COPB2 CHD8 DCAKD DPF3 MND1 GART ZNF148 KTN1 CREB5 KDM2B CPEB4 CPOX SLC25A16 NDE1 EIF3D ABCC5 DNAJA1 PARP1 ATM HMGA1 GNGT1 GDNF TMEM43
LATS1 EIF2AK4 IBTK PAXIP1 SF3B1 RPS6KA3 ELP2 GALNT10 POLA2 DAPK1 EDEM3 B4GALT1 ACTR3C LYRM4 LSR UNK PNISR RSRC2 PTPN12 SLC10A7 ANKS1A H2AZ2 NAT10 BIRC5 DTWD2
KLHL8 STRN3 SERINC3 SUSD6 PDCD6IP NFE2L1 XPO6 CAND1 NFATC2IP MTG2 TRAPPC6B PDZD8 TOP1 DNAJC9 RPS6KB1 SMURF2 GOLM2 UQCRC1 ZMYM4 ZNF280B TAB1 NLRP1 SEL1L BCAS3 RTN4
MAP3K5 EXPH5 LMO2 MEAF6 SESN2 BCAP29 ZNF100 TMEM154 EPG5 NFATC3 GAN NAP1L4 WASHC4 AKAP10 SLC7A6 RNF19A NOA1 TUBGCP5 TTC7A TRAPPC12 NADK SLC7A11 ITGA5 CLTC SPTLC2
PFKFB4 GOLGA1 GSTK1 RABEP1 DHX9 SMC3 ADAMTS14 TANC2 NASP STIM2 YWHAQ PIK3C2A CALU ABCB8 DHX30 UBA6 TRIM14 FGGY FBXL4 TATDN1 UHRF2 CTSB ARG2 THAP12 EIF3M

Decreased expression (500):
MED13L, ARL15, ACACA, CNKSR3, AIG1, PCDH9, WWOX, SCN9A, PRKDC, HSP90AA1, PRKCB, RICTOR, ADGRB3, ASPM, RBM6, CALR, SND1, SMYD3, TTC28, RAB10, CDKAL1, VCL, ENO1, FGF13, PUM2,
CENPP, FHIT, CEP350, TNPO3, MEF2C, UBR4, LDLR, NUMB, LRBA, SLC2A3, CKAP5, MARK3, CEP85L, SGMS1, AOPEP, PRPF40A, CDC42BPA, SLC38A1, UBE2K, EIF3H, KMT2C, SERBP1, PPIB, FBXO42, FARS2,
KLHDC10, RC3H1, MEIS2, SCFD2, PRKCSH, HSPG2, MYO1D, PKM, BRAF, ABL1, KRT8, PSME4, TMEM131, CHCHD3, ARHGAP6, TUBB, ACTN4, FTL, LIN28B, HSP90B1, ERC1, SCAP, NMU, SLC2A13, GBE1,
SMARCA4, ANK1, SKP1, PDLIM5, FLNA, RABL6, HSPA5, CLCN3, CDK12, AKIRIN1, RHAG, CRADD, ITFG1, CCNY, RPL28, SASH1, BMPR2, PTPRA, NAP1L1, RPS18, RNF213, TYW1, IPO7, CALN1, WDR70,
AP3B1, MAML2, XPR1, AGAP1, STAT5A, ASH1L, TBC1D5, MARCHF3, NCOA3, HERC1, FRYL, NLK, HYCC2, SKIC3, LSG1, TRPC4AP, GSE1, MBD5, PTBP1, CRPPA, MRPL13, DLG1, MAP4, SEPTIN11, TRAPPC9,
RPS11, HPCAL1, PRELID2, RAB28, MKNK2, BPTF, RNGTT, PCM1, MTCH2, ELOVL5, DNAJB6, RSU1, GALNT5, RNF216, TBC1D4, NT5C2, FAM193A, PIAS1, GAK, EIF4G3, CSNK2A2, SERF2, CCDC88A, NRF1, PUM1,
P4HB, RHOA, STK24, ITPR1, GNAQ, KDM4C, RNF157, EHMT1, JARID2, TMEM181, MINDY2, CDC42SE2, RPLP2, GCLC, LYN, GPHN, LARP1B, ZFYVE28, PMPCA, MYH10, DNAJC1, RPS3, TUBA1B, ZFPM2, PPIP5K2,
CERT1, POM121, TUG1, MAP3K4, TIAL1, KPNB1, BCL2L1, TEAD1, AGPAT3, RIPK1, CSDE1, ARHGAP21, ARHGAP18, PRRC2C, ATP5F1B, GOLGA4, MAP3K2, CSNK1G2, WNK1, ZDHHC14, TAF15, CTSC, PEX14, SOS1, NCAM2,
XXYLT1, OTUD7B, SLC1A5, HNRNPF, PDIA3, KDM2A, ROCK1, G3BP2, POLR3A, ABHD2, SMARCAD1, SIL1, NIBAN2, TMEM131L, ANAPC5, RPL8, SET, AAK1, PSPC1, BST2, ABCA7, RPL4, WDFY2, RHOBTB3, CLSPN,
TBCA, GALNT2, PELI1, AP2B1, RAB11FIP1, ADD3, IL6ST, NDFIP1, ATP5MC3, ETV1, PPP1R12B, SFSWAP, CHST11, F2RL3, TGFBR3, PRMT3, RPS8, BAZ2B, IGF1R, AP2M1, EGFL7, MTDH, MRTFB, AP2S1, LDHA,
TSLIG1, RPS27A, PLEKHA5, TENT2, CIZ1, DRC8, GARRE1, NBAS, OSTC, INTS6L, TEX10, KIF18B, SMARCA5, CSE1L, RSRC1, PUS7L, AKAP9, NSD1, RBBP6, SON, NHP2, STAT3, CDC123, NUP107, COXFA4,
TAF12, OXNAD1, ARHGAP24, SCLT1, THADA, CEP152, LBR, JMJD1C, MYO3B, CNNM2, ERP44, TLE5, NPM1, SOS2, ATF6, BNIP3L, MTRFR, HSPB1, MLEC, ITM2B, DENND1A, SATB2, PDIA4, VHL, WDR20,
FOXRED2, SOX6, VAPA, NUP160, PTP4A2, RBM3, SMC4, PI4KB, MCM4, PKN2, SLC25A42, RANBP1, TBC1D22A, BMP2K, ATF7IP2, ATP5MC2, PROS1, DNAJC11, NDC1, MBTD1, ZNF394, SMC5, RPS15, RAB1A, RPS28,
HIC2, MAP4K4, CCDC47, PRKAR1B, PLEC, SIN3A, ZCCHC10, DSG2, GRAP2, MYSM1, PGPEP1, SAPCD2, TLK1, LRRFIP2, DSTYK, HYCC1, ZNF654, LUC7L, SNW1, ROCK2, GLUL, GMDS, RPL35A, NPR2, RPS5,
VKORC1L1, NFYC, SAE1, SLX4IP, VWA8, FGD6, PTMA, PCMTD1, CMSS1, TAOK1, THRB, RUVBL2, TTC7B, CMC4, SQLE, USP34, PPM1D, MKI67, CCNG1, ADAMTS3, SEC11A, TGFBR1, MFHAS1, RPL23A, PHC3,
FXR1, SLC39A11, PDE4D, SLC12A2, UBE2O, TMEM41A, ZNF611, SAFB2, BTBD2, PTPRC, TMC6, SLC19A1, MTFR1, RSBN1L, HMGB1, MECR, WAPL, FTH1, PIF1, QKI, ZNF281, CARD8, ZC3H15, COLGALT1, TMOD3,
SORCS1, CDC14A, HSP90AB1, CDK8, NR2F6, ZNRF1, KLHL27, ANGPT1, KIF13A, SLC25A46, BCL2L12, NRDC, PRCC, CCDC138, TMEM161B, TXNRD2, NT5C3A, ILRUN, KNTC1, PCCA, PAK1IP1, COPA, AGO3, TRIM27, KCTD20,
LYPLA1, CHCHD6, TXNRD1, ADAM9, CARS2, UBE2G2, GTF3C2, NUP210, TMEM123, EPHB6, ERI3, IGSF3, SEMA3A, ASPH, TSC2, IPO11, RAB35, CDCA2, PANK3, RYBP, HSPA4L, CDC37, MAN1A2, HSF1, JUND,
NDUFS4, BRD4, TSC22D2, TMED3, RPS16, ZBED4, DHX34, MTR, MUSK, MCM9, INTS11, REXO1, ZFC3H1, LARS1, PPIL4, GAPDH, DTNBP1, RAD23B, SMAP2, GORASP2, OSBPL8, TMEM135, SSR1, SFPQ, COX8A,
DDOST, ZC3H7B, APRT, XPO1, CDK17, PDIA6, MYO19, DFFA, GTF2H3, CKB, RBBP4, TLN1, MFAP3, PIBF1, RBM19, NUDT3, PRCP, MAP3K3, SLC39A3, AGPS, ACAD10, ZHX3, TMED5, SRRM2, FCHSD2

Set: K562_Azacitidine_100nM_24h
Azacitidine 100nM perturbation in K562 cell line at 24h timepoint (Sci-Plex)
